# CPC013 PC3 6H-hy-11009-10.0

Organism: Homo sapiens
Source: Enrichr library LINCS L1000 Chem Pert
Set type: genes differentially expressed after treatment with a drug or compound
Resource: https://clue.io/

Up-regulated or higher (101):
HNRNPA3, DOCK6, ERBIN, NR3C2, RGS9, ANGEL2, AOX1, ADCY9, L1CAM, FUBP1, AAK1, CLCNKB, CDK10, NOS2, ST3GAL6, PAH, PMPCA, CRTC3, PPID, AP2B1, HBB, ANGPT2, PVR, TGFB2, IQCC,
CALU, COCH, TM4SF1, GP2, EPS8, TAF1D, SEC61B, NCR3, PTMA, ITGA8, RIPOR1, F3, ZKSCAN4, PTPN13, MRPL24, XK, NR3C1, AAGAB, PPP2R5D, IL22RA1, AGER, BCKDHB, DNTTIP2, MAP2K2, TOX4,
TCF12, ZFAND5, PPFIBP2, GPRASP3, NUDT2, TG, ATP5PO, MEIS3P1, PNLIPRP2, AP1S1, PIN1P1, CASQ2, APOA1, ITIH4, DTX2, MSX1, ASS1, LOX, IGF1R, ETAA1, PPIB, NBR1, JUN, COX7C, WASHC3,
MTMR7, ITGA10, IER3IP1, IQCH, PSG3, PPIA, BBIP1, KLK13, ITGB3, ANXA2P3, NOX4, LILRB3, MEST, CCND2, PMP22, ANK1, FEN1, NRP1, CRY2, NOTCH2, ATP6V0A1, BABAM2, NR2F6, IL17RC, TGM1,
ZNF512B

Down-regulated or lower (167):
AASS, ABCA5, ABCD2, ABCF1, ACO2, ACTB, ADAMTS7, ADCY10, AMACR, AMDHD2, ANGPTL2, ANKRA2, ANO1, ANO10, ANO2, AQP1, ARHGAP25, ARHGAP35, ARHGAP44, ARHGEF40, ARID3B, ARID5B, ARIH2, ARL4D, ARPC2,
ARSD, ASIC2, ASMT, ATG9A, ATP6V1C1, ATXN7L1, AUH, AURKA, BAG4, BATF, BHLHE40, BNIP3L, BSPRY, C2CD2, CA4, CADM4, CALM1, CALU, CAMK1G, CAPRIN1, CARMIL1, CASP3, CBX8, CCHCR1, CCL5,
CCN2, CCND3, CCR9, CCT8, CD163, CD55, CD59, CD84, CDC40, CDKN1C, CENPC, CHI3L1, CHIC2, CNTLN, CNTNAP2, COL10A1, COPS7A, COPZ2, CREB3L1, CTF1, CTRL, CYP27B1, DALRD3, DAXX, DEGS1,
DEPDC5, DICER1, DMAC2L, DNAI2, DNAJA3, DNALI1, DOC2B, DOK5, DSG2, EDNRB, EED, EGFR, EIF4E2, ELAC1, ELF5, EML3, EXOC3, FAM149B1, FKBP4, FLNB, FNBP1, FOXC2, FOXG1, FTCD, FUT7,
GJB1, GLP2R, GNA12, GNAS, GNPDA1, GPD2, HADHA, HCG4B, HDAC6, HEBP1, HFE, HIKESHI, HLF, HLTF, HNRNPH2, HROB, HSPH1, HTATSF1, ICAM1, IGHM, IQGAP1, JMJD6, JPT2, KAT6A, KIF14,
KLHL21, LHX1, LIPA, LPGAT1, LSM14A, LYRM1, MAP2K5, MELK, MTERF3, MVB12B, MYO10, NAXD, NNT, NUS1P3, PAXBP1, PHGDH, PLAAT1, PPIL2, PSMD2, PSME2, PTPN6, RAB3GAP1, RAD51C, RECK, RHOV,
RPN1, RXYLT1, SH3BP5, SKIC2, SLC25A14, SMNDC1, SORBS3, SPAG7, SPR, STAT3, STAT5B, SYPL1, TFDP1, TMCO1, TOMM70, WASHC5, ZNF586
